Gene list: Massive Reshaping Lamina Oncogene GSE75643 2
Species: Homo sapiens
Database: Enrichr library RNAseq Automatic GEO Signatures Human
Study: GSE75643
Set type: genes differentially expressed between conditions of a GEO RNA-seq study

Up-regulated or higher (250):
ABCA1, ADAM19, AHCYL1, ALK, ANK3, ANKRA2, ANKRD33B, ANTXR2, APLP1, APLP2, ARAP3, AREG, ARL4C, BBS2, BCL2A1, BCL2L11, BDKRB2, BEX4, BHLHE40, BHLHE41, BNIP3L, BRAF, BTG1, BTG2, C2CD2,
CALCOCO1, CALCRL, CAMLG, CASTOR1, CBX8, CCDC28A, CCNG1, CCNG2, CDKN1A, CDKN2B, CH507-42P11.8, CH507-9B2.1, CHN1, CLIP2, COL10A1, COL24A1, CORO2B, CRYL1, CYFIP2, DACT3, DAPK1, DCBLD2, DCC, DHRS3, DNAJC18,
DOCK4, DOCK6, DUSP5, DUSP6, ECE1, EDA2R, EFNB1, EGR2, EGR3, EPHA4, EPOP, EREG, ERRFI1, ETV1, ETV3, FAIM2, FAM117B, FAM20C, FASLG, FAXDC2, FBXL20, FBXO32, FDXR, FRMD4A, FYN,
G0S2, GEM, GFPT2, GLCCI1, GNG2, GPR137B, GPR153, GTF2IP4, H6PD, HBP1, HECA, HIC1, HK2, HS3ST3B1, ICAM1, ICAM5, IFITM1, IFT80, IGBP1, IGF1R, INKA2, INPP5F, ITGA2, ITPR1, JAK3,
JARID2, JUN, KCNN4, KCTD12, KDM5B, KIAA1755, KLF9, KMT2A, KREMEN1, L3MBTL3, LAMB1, LAMB3, LPIN1, LPIN2, LRRC17, MAML3, MAP2, MAP4K4, MAST4, MCC, MCL1, MIMS2, MMP1, MMP14, MRPS6,
MXI1, MYH16, MYO10, NBPF10, NBPF14, NDRG1, NEFH, NEK9, NETO1, NFE2L3, NOL4L, NOX4, NR2F2, NRG1, NTNG1, NUMB, OPRL1, OSBP2, PAIP2, PALM2AKAP2, PBXIP1, PCDHGB4, PCMTD2, PDCD4, PDGFRA,
PDGFRB, PDK2, PECAM1, PELI1, PGS1, PHC2, PHF10, PHF21A, PHLDA1, PIK3IP1, PITPNC1, PLK3, PNRC1, PRAG1, PRDM1, PRICKLE2, PRKX, PRSS22, RFFL, RGL1, RGS16, RHBDF1, RHOF, RIN2, RIPK2,
RIPOR3, RP11-359E7.3, RPLP0P2, S100A13, SASH1, SATB1, SAV1, SDCCAG8, SEMA3A, SEMA7A, SESN1, SH2B3, SH3BP1, SH3TC1, SHC4, SLC12A6, SLC20A1, SLC27A3, SLC6A15, SLC9A7, SMG6, SMIM14, SOX4, SOX9, SP100,
SPATA18, SPRED2, SPRY2, SPRY4, SPSB1, SRPX, ST3GAL5, STC1, STK4, SYTL5, TAGLN3, TCP11L2, TFDP2, THBD, TIE1, TIMP1, TMCC3, TMEM41B, TNFRSF10B, TNFRSF10D, TNFRSF19, TNS3, TOMM34, TOP1, TOX2,
TP53INP1, TRIB1, TRIM22, TRNP1, TSKU, TSPAN14, TSPAN9, TSPYL2, TXLNB, TXNDC17, TXNIP, UPP1, USP20, USP53, VAMP4, WDR26, WFDC3, WLS, WTAPP1, XPC, ZER1, ZFP36L1, ZMYND8, ZNF521, ZNF792

Down-regulated or lower (250):
H2AX, MCAM, RAD51, PRC1, PLK1, UBE2SP2, ESPL1, SLIT3, BDNF, GMPPB, SCHIP1, TRIP13, TRIM58, CDC45, KIF18B, CREB3L1, EZH2, NEURL1B, RRAS2, TPX2, POLR1G, WSB2, MOK, CLN6, CDCA3,
CNRIP1, GREM2, TACC3, GMNN, ID1, DHFR, COL4A5, CDH4, XYLT1, CDCA5, ATAD3B, KIF2C, NPTX1, ALPL, SELPLG, CENPU, AURKB, ANKRD1, MELK, MYO1C, SLC20A2, CCNF, E2F8, E2F1, GADD45B,
UBE2T, NDC80, DDX39A, CHAF1A, DKK1, TPM1, RNASEH2B, NEIL3, KIFC1, ZNF367, GINS2, HBEGF, ATOH8, TICRR, HACD1, NCEH1, WDR76, DEPDC1, POC1A, TCF19, MARCHF4, ADAMTS1, SHISAL1, PEA15, TENT5B,
WDR62, CCDC85A, MCM2, TUBB4B, E2F2, TUSC1, PSRC1, CENPO, GJC1, CCNA2, PRIM1, ORC6, TFDP1, SPC25, INCENP, RFLNB, P3H4, RACGAP1, CYP27C1, ID3, DYNLL1, TAGLN, PHF19, SACK1D, CDC6,
SGO1, MCM3, SKA1, IGFBP7, PSG4, YWHAH, FOXE1, KIF4A, TIMELESS, CCNB1, HJURP, SEPHS1, RPS6KA4, MICAL3, ZNF469, DLX1, RAB32, NR2C2AP, NEK2, NUP85, CDC25C, TUBA1C, PITX1, MAZ, C21orf58,
FOSL1, CEP55, TBC1D2, AXL, CDCA8, CDC20, CDC25A, MCM5, RAD54L, ASF1B, TTK, CORO1C, CENPT, ACTG2, FANCA, CENPM, FEN1, NCAPH, ZWINT, FANCC, KIF22, KLF2, PSMC3IP, CENPA, WNT5B,
PKMYT1, SH2D5, AUNIP, EXO1, CUEDC1, UBE2C, PBK, SMAD6, KIF24, CDC25B, BIRC5, PLK4, TMEM109, ID2, CDKN2C, GINS3, COPRS, BDKRB1, LMNB1, POLA2, TRMT9B, CDCA7, PPIL1, MXD3, DLGAP5,
TONSL, ORC1, RRM2, DUT, IHO1, MCM4, SPON1, SAPCD2, TEDC1, TTLL11, DDX11, CDCA4, NCAPG, ELN, ITGAE, NUF2, AJUBA, GDF5, RHEB, PCLAF, SYNC, HYI, PARP1, GALNT16, JPT2,
OR2W3, OIP5, FSTL3, MKI67, LAMA1, LY6K, CHST3, CDK1, FBXO5, CMKLR2, GINS1, HASPIN, DNAJC9, SPAG5, DNER, TEAD4, UHRF1, CDT1, HSD3B7, GTSE1, KIF20A, OSGIN1, MAD2L1, SUSD5, PENK,
POLE, VANGL1, MCM10, XRCC3, KRT80, HMMR, TMEM255B, CENPN, SPEG, MYBL2, PAGR1, CENPK, LYPD1, DTL, CTPS1, SKA3, CDCA2, CHAF1B, AIMP2, MYPN, TYMS, COL16A1, ADAMTS2, EVA1A, TEDC2
